# ZNF852

Organism: Homo sapiens
Source: CM4AI KOLF21J CRISPRi Gene Perturbation Atlas, Harmonizome

Up-regulated genes (236):
ABCB6, ABCG2, ACSBG2, ACSL3, ACSM1, ACSM4, ADARB1, ADGRA1, ADH7, ADRB2, AIRE, ALDH1B1, ALPK2, ANKDD1A, APOBEC4, AQP8, ARB2A, ATF3, ATG10, ATP5F1D, ATP6V0D2, ATRNL1, AVPR2, BCKDK, BCL10,
BIN3, BLZF1, BMP3, BRINP2, C11orf97, C5orf46, C6orf118, C6orf58, CABCOCO1, CALHM5, CALR3, CANX, CAPN9, CARD9, CASQ2, CBFA2T2, CBLC, CBX4, CCDC187, CCR6, CEBPE, CFAP141, CH25H, CHL1, CIROZ,
CLEC18A, CLRN2, CLXN, CRX, CSTF3, CTAGE6, CYSTM1, DDTL, DGAT2L6, DGKQ, DIO3, DMRT3, DNAI2, DOCK6, DRGX, DUSP13B, EBLN2, EEPD1, ELP6, ERMN, ERVV-1, ERVW-1, F2, FAM76A, FBXL2,
FBXO24, FBXO8, FCMR, FGL2, FKBP1C, FLNB, FRRS1, GABRA6, GAL3ST2, GAS1, GDF9, GLYATL1B, GLYCTK, GP1BB, GPR12, GRAP2, GRIN1, GUCY2D, H2BC26, HBZ, HEATR9, HMCN2, HRH1, HSD3B2, IL10RA,
IL12A, IL17REL, IL2RA, IMPG2, ITGAM, ITK, IZUMO3, KCNA3, KCND3, KCNS1, KCTD14, KL, KLF2, KLHL41, LCN15, LHFPL7, LPAR6, LRRC46, LRRK2, LTA, LY6H, MB, MCF2L2, MESP1, MICOS10-NBL1,
MIP, MMP24OS, MOS, MPV17, MRLN, MUC15, MUC17, NANOS2, NAT1, NKX6-2, NME7, NPAP1, NPIPA7, NR6A1, NT5C3A, NWD1, OIT3, OPRL1, OR6F1, OR8D4, OXGR1, PALMD, PCDHA2, PCDHA7, PCDHB13,
PCDHB8, PCDHGA7, PCDHGC3, PDF, PGAM4, PGR, PHF24, PIANP, PKMYT1, POFUT2, PPP1R13B, PPP2R5B, PPY, PRICKLE4, PRRT1B, PRSS36, PSMB5, PTCRA, PTK6, PTP4A1, PVRIG, RAB7B, RASGRF1, RBBP7, REN,
RFPL3, RHOT1, RORC, RPS6KA2, RXFP2, S100P, SAMD5, SBF2, SBSN, SCGB3A1, SEL1L2, SH3TC2, SHTN1, SLAMF1, SLC16A8, SLC22A10, SLC25A29, SLC2A5, SLC4A1, SLC51A, SLC6A7, SMG1, SMIM1, SMLR1, SPATA46,
SPINK14, SPNS3, SRL, SSB, TAF15, TDO2, TESC, TEX36, THAP9, TM4SF1, TMC3, TMC4, TMCO2, TMCO4, TMEM236, TNPO2, TRIM75, TRPM1, TRPV3, TSHZ1, TSPAN4, TTLL2, UAP1L1, UBXN10, UGT2A1,
UQCR11, URAD, UTP23, VSIR, WDR64, WHR1, WNT7A, ZC3H12D, ZIM2, ZNF614, ZNF705D
